BRD-K62818989_-666_HT29_6.0_h_10.0_um
Homo sapiens, Harmonizome dataset LINCS L1000 CMAP Signatures of Differentially Expressed Genes for Small Molecules

Set type: small molecule perturbation
Association: gene-small molecule associations by differential expression of gene following small molecule perturbation
Measurement: gene expression by L1000 assay

Increased expression (32):
1060P11.3, AHCYL1, AKR1B1, ARHGEF2, CAPG, CCNB1IP1, CEBPA, CNPY3, CRABP2, CRIP1, CXCL14, DDIT4, ETV5, FADS2, HMGCS1, IQGAP1, LDLR, LGALS1, MSMO1, MTMR11, PDLIM1, PKM, PLCB3, PSMB8, RNF167,
SCGB2A2, TAGLN2, TM4SF1, TNFAIP2, YWHAE, ZFP36L1, ZFP36L2

Decreased expression (17):
CPE, CYCS, DKK1, DYNLT3, GATA2, GCH1, GREM1, GUCY1A1, GULP1, HOXA10, MAN1A1, NETO2, PSD3, RAB40B, S100P, SLC35D1, TBL1X
